# Olanzapine_A-172

Organism: Homo sapiens
Source: Harmonizome dataset Tahoe Therapeutics Tahoe 100M Perturbation Atlas
Set type: drug perturbation
Association: gene-drug perturbation associations by differential expression of gene following drug perturbation
Measurement: gene expression by RNA-seq

Olanzapine perturbation in A-172 cell line (Tahoe Therapeutics)

Increased expression (100):
FLNA, MYH9, CRIM1, FNDC3B, SPTAN1, HDAC9, DST, COL5A1, VIM, ABL2, SEPTIN9, LDHA, MAP1B, DCBLD2, PLEC, FLNB, AKAP12, NFE2L1, PALM2AKAP2, CD44, HSP90AB1, SPTBN1, MPRIP, SMAD3, NCOR2,
HSP90AA1, LHFPL2, TPM3, VCL, RNF213, DOCK5, NAV1, L1CAM, APP, ACTN4, MSN, EXT1, HNRNPA2B1, SQSTM1, PKM, PTPN14, SP100, RUNX1, TIMP2, ARHGEF2, LRRFIP1, MAP4K4, RHOBTB3, IGFN1, MBNL1,
CTNNA1, ASPH, STAT1, PRELID2, NAV2, NEK7, PLAT, EEF2, WWTR1, IQGAP1, SRRM2, HNRNPH1, EIF2AK2, TLE4, MB21D2, SON, MACF1, GLIS3, VEGFC, PARP14, PLXNA2, BCL2L1, HNRNPU, TRIO, LAMB1,
SVIL, DYNC1H1, RRM2, DSPP, SHB, JMJD1C, ADAR, ZC3HAV1, ATXN1, NHS, TRABD2B, GSE1, ADAM19, BRD2, PDLIM5, DLGAP4, DNMBP, MCL1, RNF144A, CANX, ADAM9, ZSWIM6, EIF4G2, ITPRID2, LHFPL6

Decreased expression (100):
IGFBP3, SPARC, DLG1, ADAMTS6, ABI3BP, GAPDH, LOX, SUCNR1, THBS2, TMSB10, S100A6, DIRAS3, KCNQ5, ELL2, COL8A1, AHNAK, HLA-B, SLC38A1, HSPA5, ZFP36L1, HSP90B1, SERPINE2, S100A10, AUTS2, SEMA5A,
CCND1, MSI2, COL1A2, NDRG1, MT2A, CSTB, ZEB1, SLC39A11, SLC5A3, FRMD4A, MEIS2, FBN1, TM4SF1, TPT1, PDIA3, SERPINE1, MRPS6, FLT1, ANKRD10, RPL35A, CD99, PTMA, PBX3, INSIG1, MAP3K2,
ZNF217, CALM2, SOD2, PLAUR, ZNF292, COL3A1, KRT81, RPS24, P4HA1, RPS6KA2, HLA-C, DHRSX, CAVIN1, GNAS, ZMYND8, SH3BP5, RPL37A, P4HA2, MAML2, MT1X, CD109, SPDL1, MBD5, RNF168, EHBP1,
APBB2, DYNLT1, SERPINB6, TMEM158, ULK1, WTAP, ITFG1, ARPC5, MMP12, H3-3B, NT5C2, ERO1A, RNF169, SNX14, PPP2CA, UGCG, COL1A1, FNBP1, CD47, DGKG, TTC3, CHCHD2, USP3, PSMA2, BTG1
